Organism: Homo sapiens
Source: Harmonizome dataset NIBR DRUG-seq U2OS MoA Box Gene Expression Profiles
Set type: drug perturbation
Association: gene-drug perturbation associations by differential expression of gene following drug perturbation
Measurement: gene expression by RNA-seq

Increased expression (5):
- BLVRB (biliverdin reductase B)
- CD300A (CD300a molecule)
- S100A6 (S100 calcium binding protein A6)
- S100A2 (S100 calcium binding protein A2)
- NONO (non-POU domain containing octamer binding)

Set: BD-06-VI74_0.1uM
Dose=0.1uM, Bezafibrate, PPARgamma Agonists;PPARalpha Agonists;11-beta-Hydroxysteroid Dehydrogenase Type 1 (11beta-HSD1) Inhibitors;PPARdelta Agonists;HSD11B1 Expression Inhibitors targeting HSD11B1, PPARA, PPARD, PPARG (Novartis, 39042)
Link: https://pubchem.ncbi.nlm.nih.gov/compound/39042
